Organism: Homo sapiens
Source: Enrichr library L1000 Kinase and GPCR Perturbations
Set type: genes differentially expressed after knockdown, knockout, mutation or overexpression of the named gene
Resource: https://clue.io/

Up-regulated or higher (300):
ABHD10, ABRAXAS2, ADM2, ADRA1B, ADRA2C, ADRB2, AGAP2, ANGPT4, AP2B1, AP2S1, APOBEC1, ARID3B, ATF7IP2, ATXN7L3B, AVPR1B, B4GALT6, BCL2L10, BCO1, BEGAIN, BMP3, BRMS1, C14ORF56, C19orf73, CACNA1F, CACNA2D1,
CALCR, CALY, CAMK2B, CASKIN2, CBFA2T2, CBX8, CCDC85B, CCN6, CCNK, CCNP, CCT4, CDK5R1, CDKN2D, CDT1, CELF2, CEP250, CEP72, CHAD, CHD1, CHRNA6, CHRND, CIDEB, CLDN11, CLEC16A, CMKLR2,
COX6A2, CR1, CSGALNACT2, DDAH1, DEFA6, DENND5B, DHODH, DLGAP4, DOCK5, DTNA, DYRK1A, ECT2, EDRF1, EEF1A1, EFHD2, EFNA2, EHF, EIF2AK1, EIF2B1, ELL, ELOVL5, EPO, ERC1, ETAA1, EXTL1,
FAM204A, FAM76A, FAR2, FAS, FBXL14, FDXR, FGF6, FH, FSTL4, FUT5, GABRB1, GATAD2A, GBF1, GBX2, GCG, GCGR, GCHFR, GDF11, GDI2, GDNF, GJB3, GK2, GLE1, GNAS, GNG13,
GOLGA5, GPC1, GPR137, GRIA1, GRTP1, HCG9, HCP5, HESX1, HGC6.3, HLA-DRB6, HMGN5, HNF1A, HNRNPD, HNRNPR, HOXB6, HOXC5, HPS1, HSD17B3, HTR7, HYAL2, IGHG1, IKBKG, INCENP, INPP5D, INSL6,
ISOC2, ITGA2B, ITPR2, JUND, KCNG1, KCNN1, KDM5A, KHSRP, KIAA0087, KLHL11, KRT35, LAMA1, LCN1, LIG1, LILRA1, LMF2, LMTK2, LOC100129648, LOC100170939, LUZP2, MAGEA5P, MAML3, MAMLD1, MAP1S, MAX,
MC2R, MCM10, MECR, MED14, MEN1, MPC1, MPZL2, MTA2, MTERF1, MUC6, NCOR1, NDOR1, NDST1, NEU2, NEUROG2, NEUROG3, NGF, NOP14, NPLOC4, NR4A1, NR5A1, NTN3, OCA2, OGFR, OSBPL7,
PAFAH2, PCBP1, PCGF2, PCIF1, PDCD6, PDE6A, PECR, PGS1, PIK3R3, PIN1P1, PIP5K1A, PLG, PLOD3, POLR2A, PPIP5K1, PPP2R2D, PRDM10, PRKX, PROSER1, PRPF19, PSTPIP1, PTPN2, RAB26, RAB35, RAD51B,
RASL10A, RBM10, RBM19, RCC1, RGS20, RNASEL, RNF32, RPIA, RPL10L, RPL12, RPL13A, RPL19, RPL21, RPL23A, RPL41, RPS15A, RPS18, RPS19, RPS20, RPS24, RPS27, RPS3A, RPS4X, RTEL1, S100A6,
S1PR2, S1PR4, SCRN3, SECTM1, SELL, SERPINF2, SFSWAP, SHBG, SIRT5, SLC22A14, SLC27A5, SLC28A2, SLC2A2, SLC35A2, SLC38A6, SLCO1A2, SMARCC2, SMARCD1, SNRNP200, SNRPA, SNX15, SON, SOX18, SOX2, SPAG1,
SPC25, SPPL2B, SRRM1, SSTR1, STAT1, STAU1, STX6, TAF15, TAFAZZIN, TBC1D10B, TCOF1, TEX28, THAP3, TLX3, TMCO6, TNFRSF10D, TNIP2, TNNI3K, TRAF2, TRMT5, TRPM8, TRRAP, TTLL12, TUBAL3, TUBGCP2,
UBC, UGT2A3, UPB1, UPK3B, USH1C, USP27X, USP46, UXT, VPS52, WIPF2, WRAP53, WWOX, WWP2, ZBED8, ZMYND10, ZNF225, ZNF227, ZNF280B, ZNF334, ZNF45, ZNF778, ZNF79, ZNF84, ZPBP, ZSCAN9

Down-regulated or lower (300):
ARMC9, TTLL5, PLEKHA2, TTPA, GTF2B, LOC100507164, ITGAE, ABHD8, B4GALT2, QRICH1, GPR45, HOXB3, ENOPH1, HOXA10, TRPM6, KXD1, SMARCA1, GABPB1-IT1, SMUG1, DDX51, RET, COX10, HTR6, CDKN2A, MAN2B2,
GPRASP3, KCNA2, CCND1, P2RX3, CACNA1I, ADPRH, NHLH1, SMAD9, SCN7A, CPM, SERPINB7, AOC3, PLK3, PLEKHH3, ENTPD2, DRICH1, PEX19, CDK7, ENTREP3, AKT3, YIPF4, KCNS3, CPNE6, CDC25A, OLFML3,
MYLK, RNASEH2B, CLUL1, SCN10A, HTR7P1, DCAF4, NLGN4Y, DSTNP2, OMP, RAPGEF2, ERICH1, NDUFA7, EFHC2, RPL30, CRH, POLR3K, ARMH3, EFS, NDUFB2, SCIN, DOC2B, PPP1R2, FAM107A, WFS1, PPM1A,
TOPBP1, SLC5A5, ESD, THTPA, GCNT4, LGALS1, FBXO9, RPGRIP1, DCUN1D1, MIR622, ACKR2, POU3F1, TUBGCP4, ARPIN, TEX11, DHX40, CYP7B1, SLC4A5, ESR1, IGLV6-57, SELP, GYS2, IFNG, PRDM13, TACR1,
NOL10, TASOR, SORCS3, SNUPN, KRT38, GK, MAP3K20, VSX1, ADAM18, AKAP5, HSPB6, HRH1, MKRN1, USP7, KIAA0485, GALT, GCLM, OR1F2P, H2AJ, DLGAP1, SORBS1, GIGYF2, AZGP1P1, DIAPH3, ALG8,
BTN2A3P, TBCB, CLASP1, MRPL28, MED18, ZNF667, SMO, NEDD4L, LYN, LRRC49, ISCA1, THNSL1, DCTN5, GLB1, MEF2D, CYP2R1, KIFC3, OR7A17, NETO2, KAT5, RNF111, CD2BP2, KIR3DX1, FKBP6, ACTL7B,
EGR2, CRMP1, MERTK, DNAJC9, SNX10, MTSS2, PDZD2, ARMC8, TMCO1, ZNF639, KIAA0040, OSGIN2, SLC35A3, ACTG2, DPF3, NIN, THSD4, GRIA4, RAB7A, ENTPD5, LRP2, LOC284244, KIAA0753, GOLGA8G, ANXA2P3,
EMID1, SNX27, ADARB1, GNAT2, AGFG1, EIF4G3, EEF1AKMT3, LOC100130354, PSMB6, AVPR1A, RUNX2, NPY2R, ERG, TMED7, SIGLEC15, ZNF813, WWC2, KAT6A, TRAPPC3, CTF1, MYL6, SDF2, PPP1R17, MED31, CCNJ,
SYT12, GLI1, TFDP3, CHRNA1, LAG3, HELLS, ELF2, TRMO, STAG2, TRPC7, GHSR, LOC441204, NUP88, GNL3LP1, ADAM29, MRPS18A, HDAC3, LRFN3, AMT, SIRT1, CLCN1, IKZF3, REL, BTD, CBY1,
KRT85, OBSL1, TADA3, MSN, KCNC4, ZNF234, SLC6A14, EXOG, PRDM1, SIRAL2, RRAGB, DRC3, PTPRS, GEMIN4, LILRP2, TRAK2, PLEKHA5, CCDC30, RFX3, ALG13, OPLAH, GPR75, PPP5C, ATP9B, FMO4,
TEX41, LIMS2, FILIP1L, ATG16L1, DUOX1, ADH7, TTC21B, ITPKC, BBOF1, PRKG2, TXNRD2, LOXL2, KIAA1661, QPCTL, TIMM10B, NEK3, ZNF143, SLC14A2, NDUFA13, SLC17A6, SLC10A3, SLC35F5, NDUFB6, OS9, KRT37,
AQP6, RASL12, IL25, TNIP3, TNFSF14, FBXO22, NAA80, TRIM58, BARX2, ASB1, TCP11L1, ZNF442, FOXN3-AS2, EMC3, LRRC1, CDC14A, TPRA1, TEP1, ZNF668, RBM4, NSD1, SCNN1D, CENPO, SCN2B, TIMM17A

Gene list: MYLK knockdown 96h HA1E
